CPC007 A549 6H-ncgc00012821-02-10.0
Homo sapiens, Enrichr library LINCS L1000 Chem Pert

Set type: genes differentially expressed after treatment with a drug or compound
Resource: https://clue.io/

Up-regulated or higher (36):
- FBXO7 (F-box protein 7)
- FEN1 (flap structure-specific endonuclease 1)
- IFT74 (intraflagellar transport 74)
- BFSP1 (beaded filament structural protein 1)
- NHLRC2 (NHL repeat containing 2)
- DNAAF2 (dynein axonemal assembly factor 2)
- CNOT4 (CCR4-NOT transcription complex subunit 4)
- PARM1 (prostate androgen-regulated mucin-like protein 1)
- NRIP3 (nuclear receptor interacting protein 3)
- CD53 (CD53 molecule)
- ARL4C (ARF like GTPase 4C)
- TMEM144 (transmembrane protein 144)
- BCLAF1 (BCL2 associated transcription factor 1)
- ADGRD2 (adhesion G protein-coupled receptor D2)
- IFNW1 (interferon omega 1)
- NRIP2 (nuclear receptor interacting protein 2)
- KCNK5 (potassium two pore domain channel subfamily K member 5)
- MSX1 (msh homeobox 1)
- VAMP3 (vesicle associated membrane protein 3)
- PPFIBP2 (PPFIB scaffold protein 2)
- PPIA (peptidylprolyl isomerase A)
- ATP6V1D (ATPase H+ transporting V1 subunit D)
- BCL7A (BAF chromatin remodeling complex subunit BCL7A)
- AFF1 (ALF transcription elongation factor 1)
- CETN3 (centrin 3)
- FCGR2C (Fc gamma receptor IIc (gene/pseudogene))
- EPS8L1 (EPS8 signaling adaptor L1)
- PPP1R12B (protein phosphatase 1 regulatory subunit 12B)
- TOX4 (TOX high mobility group box family member 4)
- DKK3 (dickkopf Wnt signaling pathway inhibitor 3)
- STUM (stum, mechanosensory transduction mediator homolog)
- IGF1R (insulin like growth factor 1 receptor)
- FPGS (folylpolyglutamate synthase)
- LOC100505650
- CDH17 (cadherin 17)
- ATP2B1 (ATPase plasma membrane Ca2+ transporting 1)

Down-regulated or lower (28):
CAPNS1, ABCB6, EI24, IPPK, LIMCH1, MAU2, CACFD1, ALDH9A1, KLHL27, CAPRIN1, DDX3Y, PDIA5, DPT, PLA2G2E, PRDX6, CLEC1B, TMEM109, APOE, IKBKB, ASIC2, ANKRA2, ALDOA, ABCG1, EGR1, HMBS,
ATXN2L, CLEC16A, SGCB
